# CPC006 HT29 24H-akt inhibitor iv-10.0

Organism: Homo sapiens
Source: Enrichr library LINCS L1000 Chem Pert
Set type: genes differentially expressed after treatment with a drug or compound
Resource: https://clue.io/

Up-regulated or higher (196):
ACP1, ACP2, ACSF2, ACTG1, ACTN2, ADAM10, ADCY2, ADCY3, ADH5, AGO2, AKR1C2, ALDH7A1, ALG8, ANGPT2, ANKRD17, ANP32A, AP2S1, APOE, ARHGEF3, ARID1A, ARID5B, ASRGL1, ATG10, ATP11B, ATP1A1,
ATP2B2, ATP6AP2, BAP1, BCL2L14, BMP7, C11orf71, C2CD5, C5, CA14, CACNA1D, CACNA2D2, CALM3, CAPN10, CAPN7, CASP6, CAT, CAV2, CBLL1, CCDC144A, CCL25, CCR3, CCR9, CD40, CDC45, CDH3,
CDHR1, CDV3, CEP76, CGGBP1, CLCN3, CNTN1, COL8A2, COLGALT2, COQ8B, COTL1, CPA4, CPD, CRADD, CRAT, CREB1, CRTAC1, CRTAP, CT62, CXCL10, CYB5A, CYP2E1, CYP2J2, CZIB, DCAF10, DGLUCY,
DHPS, DICER1, DIO3, DKK3, DLEC1, DNAH9, DNMT3L, DSG2, DYNC2LI1, EDEM3, EGF, EHD1, EIF3J, ENSA, EPN2, EPOR, ERAP1, ERLIN1, ESR1, ETV2, EZH1, FAAP100, FABP1, FAM168B, FAM3A,
FAM53C, FBXL12, FBXL6, FBXO11, FGF21, FLNA, FOXE1, FOXO4, FOXRED2, FRS3, FSCN1, GCFC2, GDI2, GRID2, GRTP1, GTSE1, GUCY1B1, GUCY1B2, H4C1, HBB, HCG9, HDGFL3, HECA, HEMK1, HIGD1A,
HIGD1B, HIGD2A, HLF, HNF4G, HSD17B11, HSP90B1, HSPH1, IGF1R, INVS, JPT2, JUN, KDM4A, KLHDC2, KLHL21, LAMB1, LOXL1, MAIP1, MELK, MNAT1, MPC2, MPIG6B, MRPL12, MVB12B, NOTCH1, NR3C1,
PAX4, PHGDH, PHKB, PKLR, PKP3, PLCE1, PLS1, PMM2, POLD4, PPARG, PRKAG2, PROS1, PTK2B, PTP4A2, PUDP, REG1CP, RPA2, RPL31, SDHAF3, SIGLEC8, SLC27A3, SMC1A, SORBS3, SPACA9, SQLE,
SSBP2, STIMATE, STX1A, SYK, TAX1BP1, TG, TKFC, TLCD3A, TMEM39B, TPM1, TRIM13, TRMO, UBE2C, UBQLN2, USP14, VAV3, VWA7, XPNPEP1, ZNF132, ZNF586, ZNF787

Down-regulated or lower (203):
C14orf93, ZKSCAN4, PLCB3, UBE3C, PSMD10, CALU, MTCL1, ANKLE2, GAS7, EED, APBB2, KIF22, CACNA1I, ASTN1, ANKRD12, CRYBB1, ANKHD1, ADAMTS2, DNAJC6, ANXA3, ARL1, DEGS1, COX5B, SRC, DCAF8,
CAPN3, ARFGAP1, ADGRE3, CETP, CAPNS1, INSIG1, GPRC5B, AGK, NRP1, EFNA4, HPCA, ACKR1, ZDHHC6, BBS7, NR4A3, CES1, BBIP1, ATXN7L1, BID, CRYAB, TRAM2, DYNLL1, ABHD5, SINHCAF, BRD3,
CMA1, CTNNA1, ARHGAP26, OXCT1, ATP2B1, EXT2, TXNL4B, ATP2A3, DTNA, TDRD3, ASMT, AHCYL2, FLAD1, ALAD, RAB27A, ADAM12, CACNG1, AMH, CYP1A1, EPB41L1, CPNE6, NUP133, CD53, HS6ST1, APOA1,
IKBKE, ADRB2, CLDN11, MYO1F, GJD2, BDH1, ENPP1, DUSP3, CPOX, GNAS, CHRNA4, ADAMTS7, CHST3, PTPRC, CACNG2, ILF2, AGER, CTTN, CES3, ARSJ, FXYD3, CABIN1, ACRV1, HFE, NPR2,
ELAVL4, SHLD2, AQP9, CNOT4, IGFBP1, CDHR5, SATB1, CSTF1, CCL18, RBCK1, GRIA3, KIR2DS5, CALR, HAVCR1, CLSTN1, FLJ11292, GRM8, GABPB1, FXYD7, GFRA3, CASP2, AMD1, ATP8B4, FOLH1, P2RY2,
ATP6V1D, ZNF862, BEX4, DNAJC1, CHI3L1, AGGF1, BCKDHB, CDC16, H2AC4, GNAI1, ACSBG1, CCL22, WNT6, TOR1A, AURKA, AGFG1, ADK, AAK1, ASB8, LRRC41, PRKACA, CDH18, FKBP14, EPX, CASK,
ADAM5, DHRS7B, CD164, B3GAT3, CCNK, DHX29, CHD9, NUDT21, NOS3, ATP5PB, GUCY1A2, NOLC1, RASA1, P2RY14, CLEC5A, EGFL6, DRD1, CLTCL1, DOT1L, H2AC6, AFF1, CD55, COL5A1, LAGE3, ADCY1,
COX6A1, CDC27, NRSN2, IDH3A, AKTIP, ACTR5, ADSS2, STAT5B, ASNS, GFI1B, GAS2, BCL6, DLX4, ACTB, CYP2C9, TGFBR2, MACF1, LHX1, IL1R1, SACK1E, CR2, EGFR, GPX7, ADAM3A, CACNA1G,
CDC14A, SHC1, DCAKD
